Set: Demeclocycline_KATO III
Species: Homo sapiens
Database: Harmonizome dataset Tahoe Therapeutics Tahoe 100M Perturbation Atlas
Description: Demeclocycline perturbation in KATO III cell line (Tahoe Therapeutics)
Set type: drug perturbation
Association: gene-drug perturbation associations by differential expression of gene following drug perturbation
Measurement: gene expression by RNA-seq

Increased expression (100):
LMO7, AHNAK, APLP2, SPTBN1, HSP90AA1, MBNL2, ANXA1, HNRNPA2B1, DSPP, ITGA6, GPRC5A, MYOF, ASPH, MYH9, FAT1, FNDC3B, EMP1, HSP90AB1, EZR, AKAP13, SMAD3, SPTAN1, PPP1R15A, PLEC, GDA,
AHR, ITGA2, GULP1, NCEH1, SEPTIN9, ZSWIM6, DST, ASAP2, CTNNA1, NEDD4L, INTS6, CD55, NAB1, CYP3A5, UBASH3B, ATXN1, CALM2, CTNNB1, CEMIP, MBNL1, LPP, SNX9, SLTM, CRIM1, MPRIP,
PTPRK, EEPD1, CTBP2, PDLIM5, HUWE1, SLC38A2, GOLGB1, TOM1L2, LAMB3, PTPRN2, USP9X, TEAD1, KLF5, NFAT5, AGAP1, DOCK5, HSPA8, EFNB2, CEMIP2, ARHGAP26, EPB41L2, HNRNPA1, DDX6, EHBP1, MACF1,
HKDC1, OSBPL10, HNRNPU, RASEF, ITGB1, DDX3X, KIF16B, EFNA5, ADAM9, HIVEP2, ANXA2, EGFR, TES, BAIAP2L1, CAPN8, KLHL29, IQGAP1, ATP11A, TSC22D2, GCLC, EEF1A1, APP, MGAT5, FNIP1, POF1B

Decreased expression (100):
NPSR1 CEACAM5 PTMA GAPDH TMSB10 RPL35A CEACAM6 S100A6 RPS6 FGFR2 HSD17B12 B2M ACTG1 GMDS S100A10 RPS25 POTEF SCD RPS24 AGR2 ACACA TMEM123 LOC112694756 WDR45B WARS1
RAB7A LLGL2 IFI6 PPDPF TPM4 HLA-B KLK10 MUC17 PLSCR1 RPS19 GPX2 RPS3 S100A11 RPLP1 LYZ C6orf132 EPCAM ZFP36L2 RPL34 DLG1 FDFT1 SLC6A14 HLA-E LOC102724023 EGR1
TNFRSF10B IFI27 S100A9 RPS16 HMGB1 KRT8 IFITM3 PABPC1 RPL19 ATP1B1 CHCHD2 RPL36A INSIG1 RPL30 PRSS3 RRBP1 ITFG1 MUC1 ATP5F1B SULF2 STAT1 RPS8 ITGB4 ZMYND8 CAMKMT
CD46 CELF1 RPS27A XAF1 PIAS1 COX5A IRF1 EPSTI1 CEACAM1 RPL37A UGGT2 SLC25A5 YWHAB IFITM1 RPL23 NECTIN2 TMEM45B SREBF2 CD2AP RPS21 RPL9 SLC38A1 H3-3B FASN ARPC2
